# Tacrine

Organism: Homo sapiens
Source: Harmonizome dataset DeepCoverMOA Drug Mechanisms of Action
Set type: drug perturbation
Association: gene-small molecule associations by differential expression of gene following small molecule perturbation
Measurement: protein expression by mass spectrometry

High expression (100):
- MYH7 (myosin heavy chain 7)
- ALPK3 (alpha kinase 3)
- WNT10B (Wnt family member 10B)
- SYN2 (synapsin II)
- CEP63 (centrosomal protein 63)
- TNFRSF21 (TNF receptor superfamily member 21)
- RIPK4 (receptor interacting serine/threonine kinase 4)
- SIVA1 (SIVA1 apoptosis inducing factor)
- SERF2 (small EDRK-rich factor 2)
- BAIAP2 (BAR/IMD domain containing adaptor protein 2)
- F3 (coagulation factor III, tissue factor)
- ANKRD39 (ankyrin repeat domain 39)
- RNF166 (ring finger protein 166)
- GJB3 (gap junction protein beta 3)
- ZRANB1 (zinc finger RANBP2-type containing 1)
- SH2D5 (SH2 domain containing 5)
- ENO1 (enolase 1)
- RMI2 (RecQ mediated genome instability 2)
- RNF8 (ring finger protein 8)
- MTFR2 (mitochondrial fission regulator 2)
- RGN (regucalcin)
- SP110 (SP110 nuclear body protein)
- DEDD (death effector domain containing)
- C2CD2L (C2CD2 like)
- BIRC5 (baculoviral IAP repeat containing 5)
- MACC1 (MET transcriptional regulator MACC1)
- BMP4 (bone morphogenetic protein 4)
- ALG12 (ALG12 alpha-1,6-mannosyltransferase)
- FOSL1 (FOS like 1, AP-1 transcription factor subunit)
- C12orf60 (chromosome 12 open reading frame 60)
- DEPDC1B (DEP domain containing 1B)
- PDP2 (pyruvate dehydrogenase phosphatase catalytic subunit 2)
- SNRK (SNF related kinase)
- CTNNAL1 (catenin alpha like 1)
- GPATCH3 (G-patch domain containing 3)
- C8orf76 (chromosome 8 open reading frame 76)
- HLA-F (major histocompatibility complex, class I, F)
- ZUP1 (zinc finger containing ubiquitin peptidase 1)
- CCDC82 (coiled-coil domain containing 82)
- KMT2E (lysine methyltransferase 2E (inactive))
- ODC1 (ornithine decarboxylase 1)
- SOX7 (SRY-box transcription factor 7)
- FAM171A1 (family with sequence similarity 171 member A1)
- METAP1D (methionyl aminopeptidase type 1D, mitochondrial)
- DNPH1 (2'-deoxynucleoside 5'-phosphate N-hydrolase 1)
- IL6ST (interleukin 6 cytokine family signal transducer)
- FASTK (Fas activated serine/threonine kinase)
- KLHL21 (kelch like family member 21)
- CHAC1 (ChaC glutathione specific gamma-glutamylcyclotransferase 1)
- AMD1 (adenosylmethionine decarboxylase 1)
- EXPH5 (exophilin 5)
- CCNB1 (cyclin B1)
- MID1IP1 (MID1 interacting protein 1)
- JPH1 (junctophilin 1)
- UQCC6 (ubiquinol-cytochrome c reductase complex assembly factor 6)
- CEP290 (centrosomal protein 290)
- MYC (MYC proto-oncogene, bHLH transcription factor)
- ST3GAL4 (ST3 beta-galactoside alpha-2,3-sialyltransferase 4)
- CCDC112 (coiled-coil domain containing 112)
- CDC20 (cell division cycle 20)
- MTRR (5-methyltetrahydrofolate-homocysteine methyltransferase reductase)
- PLK1 (polo like kinase 1)
- MTSS2 (MTSS I-BAR domain containing 2)
- WNT16 (Wnt family member 16)
- ITGB1BP1 (integrin subunit beta 1 binding protein 1)
- CFAP97 (cilia and flagella associated protein 97)
- SETMAR (SET and mariner transposase domain methyltransferase)
- FOXM1 (forkhead box M1)
- SEMA7A (semaphorin 7A (JohnMiltonHagen blood group))
- VIM (vimentin)
- UBE2C (ubiquitin conjugating enzyme E2 C)
- CYP1A1 (cytochrome P450 family 1 subfamily A member 1)
- BUB1 (BUB1 mitotic checkpoint serine/threonine kinase)
- HIVEP1 (HIVEP zinc finger 1)
- PUS10 (pseudouridine synthase 10)
- AAGAB (alpha and gamma adaptin binding protein)
- SYTL3 (synaptotagmin like 3)
- PDRG1 (p53 and DNA damage regulated 1)
- NPRL3 (NPR3 like, GATOR1 complex subunit)
- ZGRF1 (zinc finger GRF-type containing 1)
- KIFC3 (kinesin family member C3)
- ZNF354B (zinc finger protein 354B)
- TNS4 (tensin 4)
- DUSP7 (dual specificity phosphatase 7)
- NFYB (nuclear transcription factor Y subunit beta)
- RAPGEF5 (Rap guanine nucleotide exchange factor 5)
- TPM2 (tropomyosin 2)
- CDC6 (cell division cycle 6)
- METTL6 (methyltransferase 6, tRNA N3-cytidine)
- PHF20 (PHD finger protein 20)
- DSE (dermatan sulfate epimerase)
- PRC1 (protein regulator of cytokinesis 1)
- TM2D3 (TM2 domain containing 3)
- GUCD1 (guanylyl cyclase domain containing 1)
- GIGYF1 (GRB10 interacting GYF protein 1)
- ERVMER34-1 (endogenous retrovirus group MER34 member 1, envelope)
- GAS2L3 (growth arrest specific 2 like 3)
- HYLS1 (HYLS1 centriolar and ciliogenesis associated)
- ASPM (assembly factor for spindle microtubules)
- CDCA4 (cell division cycle associated 4)

Low expression (99):
TTLL4 PLXNA3 TTN SERPING1 POLR2M PMF1 ADGRL1 XTBD1 DBNL SIRAL1 E2F8 IFIT1 ANO8 CARD8 DEPTOR AASS ZBTB49 RAB40C TMEM64 CLGN MXRA7 HBA1 PCDH1 ACE ITFG1
PDCD4 ACVR2A RABAC1 NFKBIA BTBD8 MT1F NEBL SLC25A28 PBXIP1 KCTD18 ELK1 PLA2G6 PYGM CGNL1 AHI1 DNAJC6 SLC25A39 CD63 TEC ARSD RRP12 WWOX ABCA7 ABHD3 GPRASP2
FIG4 GRN SCARB2 GDF15 IGFBP5 TMSB10 ATP9B PPARD CCDC158 DST SCNN1A DOLPP1 VDR METTL26 NENF ZRSR2 RNF185 THBS1 IQCE CERS4 ADIRF GALNT12 SEC61A1 S100A6 NOL3
MYOM3 CDKN1B H1-0 C18orf32 C6orf136 MTUS2 SH3TC2 MOSPD3 FN1 BBS2 AMPD1 CACNA2D2 RBL2 ABHD13 NUDT14 DDIT4 TMC4 SLC66A2 CUX1 DBI RBKS TEX15 APOE ENPP4

Link: https://pubchem.ncbi.nlm.nih.gov/compound/1935
